Gene list: Eif2ak3 KO mouse GSE4422 sample 983
Species: Mus musculus
Database: Enrichr library Gene Perturbations from GEO
Study: GSE4422
Set type: genes differentially expressed after knockdown, knockout, mutation or overexpression of the named gene
Resource: http://www.ncbi.nlm.nih.gov/geo/

Up-regulated or higher (417):
1200016E24RIK, 1810009J06Rik, Acadvl, Actb, Actg1, Actn4, Actr3, Akr1a1, Alas2, Ambp, Anp32b, Anxa1, Anxa2, Ap2m1, Apoe, Arhgdia, Arl3, Arpc2, Arpc3, Arpc5, Atp1b1, Atp5mc1, Atp5mc3, Atp5pd, Atp6ap2,
B2m, B4galt1, BC094435, Bex2, Bgn, Bicc1, Bsg, Btg1, C1qa, C1qb, C1qc, C3, C4b, Calm1, Calm2, Calr, Calu, Capns1, Ccl9, Cct3, Cct5, Cd24a, Cd52, Cd74, Cd81,
Cdh1, Cdk2ap2, Cfl1, Cggbp1, Chac1, Chchd2, Cic, Cks1b, Cltc, Clu, Cmas, Cnih1, Col1a1, Col1a2, Col3a1, Col4a1, Col4a2, Col6a1, Col6a2, Col6a3, Cope, Cox4i1, Cox6a1, Cox6b1, Cox6c,
Cox7a2, Cox7a2l, Cpe, Creg1, Creld2, Crip1, Crip2, Csf1r, Cstb, Ctnnb1, Ctrc, Ctsb, Ctsl, Ctss, Cyb5r3, Cyba, D17H6S56E-5, Dad1, Dazap2, Dcn, Ddit4, Ddost, Ddx17, Ddx3x, Degs1,
Derl3, Dmbt1, Dnajc3, Dpt, Dram1, Dynll1, Efhd2, Egr1, Eif3f, Eif4g2, Eif4h, Eln, Epcam, Etfb, Ets2, F13a1, Fau, Fbn1, Fbxw11, Fkbp9, Flna, Fn1, Fstl1, Fth1, Ftl1,
Fxyd3, Gabarap, Gapdh, Gas6, Gc, Gcg, Gdi2, Gm10268, Gm10335, Gm12481, Gm12508, Gm13363, Gm13430, Gm16374, Gm16409, GM19420, GM19558, Gm19579, GM20253, Gm5526, Gm6788, Gm7334, Gnb2, Gpi1, Gpx1,
Grn, H19, H2-Aa, H2-D1, H2-K1, H2ac23, H3f3b, H3f5, Hacd1, Hba-a2, Hbb-b1, Hectd1, Hexa, Hmgn1, Hnrnpc, Hsp90aa1, Hsp90ab1, Hspa1a, Hspa1b, Hspa5, Hspa8, Hspb1, Hspd1, Hspe1, Idh1,
Ier2, Ifi205, Ifi27l2a, Ifitm2, Ifitm3, Imp3, Igfbp4, Igfbp7, Islr, Itga6, Itih5, Itm2a, Itm2b, Itm2c, Jund, Kdelr1, Kdelr2, Krt18, Krt8, Laptm4b, Ldha, Lgals1, Lgals3, Lgals3bp, Lgals9,
LOC100503721, Loxl1, Lpl, Ly6a, Lyz1, Lyz2, Manf, Mcfd2, Mfap2, Mgp, Mogs, Morf4l1-ps1, Morf4l2, Mpeg1, Mrps16, Mt1, Mt2, Psap, Myl12a, Myl12b, Myl6, Naca, Ndufa3, Ndufb11, Ndufb7,
Ndufs2, Nfkbia, Nme1, Nme2, Nono, Npc2, Nupr1, Nutf2, Ostc, Mia, Pabpc1, Paip2, Pcna, Pcolce, Pdia3, Pdia6, Pebp1, Pf4, Pfn1, Pgk1, Phpt1, Picalm, Plac8, Plac9, Plin2,
Plxnb2, Polr2l, Postn, Ppia, Ppib, Ppp1ca, Ppp2r1a, Prdx1, Prdx3, Prkar1a, Prom1, Prpsap1, Prss3, Prss8, Psma3, Psma6, Psmb4, Psmb5, Psmb7, Psmc3, Ptges3, Ptma, Pmp22, Pycr2, Pyy,
Rap1b, Rbbp7, Rbm3, Rbm7, Reg2, Reg3a, Reg3b, Reg3d, Reg3g, Retnla, Rhob, Rhou, Rnase4, Rnf181, Rpia, Rpl10a, Rpl13, Rpl13a, Rpl14, Rpl14-ps1, Rpl17-ps10, Rpl18, Rpl19, Rpl22, Rpl22l1,
Rpl23a, Rpl28, Rpl3, Rpl34, Rpl35, Rpl35a, Rpl36, Rpl36a, Rpl36al, Rpl37a, Rpl38, Rpl39, Rpl4, Rpl7a, Rpl8, Rplp0, Rplp1, Rplp2, Rpn1, Rps11, Rps14, Rps15, Rps15a, Rps16-ps2, Rps18, Rps18-ps6,
Rps20, Rps23, Rps25, Rps26, Rps27a, Rps27rt, Rps29, Rps3, Rps5, Rps8, Rps9, Rpsa, S100a10, S100a11, S100a16, S100a6, Sar1a, Scara3, Sdc4, Sdcbp, Sec23b, Sec61g, Selenok, Selenop, Selenos,
Sem1, Serpina10, Serpinb6a, Serpine2, Serpinf1, Serping1, Serpinh1, Spp1, Sh3bgrl3, Shisa5, Slc25a3, Slpi, Smim14, Snhg6, Snrpd2, Snrpe, Snx17, Sparc, Spint2, Sqstm1, Srgn, Srp54a, Srsf5, Ssr3, Sst,
Stat3, Suclg1, Supt5, Tagln2, Tceal9, Tma7, Tmed2, Tmed9, Tmem165, Tmem176a, Tmem176b, Tmem45a, Tmsb10, Tmsb4x, Tnfrsf1a, Tomm5, Trim28, Trir, Ttr, Tuba1b, Tubb5, Txn1, Txndc5, Txnip, Tyrobp,
U2af2, Ubb-ps, Ubc, Ube2v1, Uba52, Ucp2, Upk3b, Uqcr11, Uqcrb, Vcp, Vim, Vkorc1, Wasf2, Xbp1, Ybx1, Ywhah

Down-regulated or lower (183):
Ero1a, Rabac1, Hamp2, GM19974, Edem2, Gp2, Cpb1, Hscb, Sycn, Gm5805, Cpa1, Rnase1, Eef1a1, Pabpc4, Eif2ak3, Cela2a, Slc7a5, Scd2, Pcbp1, Ugt2b34, Ell2, Cela1, Klk1b9, Cst3, Ins2,
Aldh1a7, Gjb2, Slc3a2, Egf, Eif4a2, Rps27l, Serpinf2, Atp5po, Rpl10, H2bc4, Pah, Cuzd1, Gcat, Errfi1, Pycr1, Saraf, Retreg1, Gm3579, Reep5, Dbp, Tff2, Psat1, Slc7a8, LOC630855, Galk1,
Ero1b, Defa-rs2, E430024C06RIK, Vdac2, Tmed6, Prss2, Cr1l, Rpl39-ps1, Tram1, Rpl27a, Tmem94, Sec13, Klk1, Pnlip, Mdh1, Snrpn, Ahcy, Klf15, Cox5a, Bckdhb, P4hb, Adi1, Glul, Serinc3, Pla2g1b,
Gstp1, Gatm, Rps12, Cyc1, Stard10, Serpini2, Abcg4, Reg1, Alb, Ndufa13, Slc25a22, Mat1a, Ak3, Mthfd2, Iapp, Dap, Tmem160, LOC100503055, Phgdh, Arhgdig, Ifrd1, Tomm20, Pnmt, Asns, Tdh, Gm6756,
Herpud1, Sec11c, Rpl15, Ctrl, Tpt1, Rrbp1, Tob1, Ggh, Apip, Msrb1, Cel, H2-T3, Atp5pb, Laptm4a, Rap1gap, Pnliprp1, Krtap9-1, Amy2a4, Selenof, Rpl31-ps12, Rpn2, Pnliprp2, Clstn1, Rnf166, Abhd17a,
Slc41a3, Rpl41, Aamp, Lcmt1, Gm10221, Spink1, Hadh, Clps, Pim3, Cela3b, 1200015M12Rik, Klk1b5, Try5, Defa-rs10, Tmem97, Gcsh, Tmub2, Uqcrfs1, Rps28, Bhlha15, Nfs1, Serp1, Rps24, Gm8096, Bcat2,
Nucb2, Zg16, Gm8225, H2az1, Eef2, Cckar, Cpa2, Ca3, Gamt, Amd1, Gm4076, LOC100044627, Ptms, Sel1l, Aco2, Ivd, Apoa2, Rpl17-ps9, Muc1, Magt1, Prss3b, Ppm1g, Ndufa10, Chchd10, Cth,
Cldn10, Man2a1, Gm10709, Gnmt, Ctrb1, Tmem147, Atf5
